# ADRA2A knockdown 96h HA1E

Organism: Homo sapiens
Source: Enrichr library L1000 Kinase and GPCR Perturbations
Set type: genes differentially expressed after knockdown, knockout, mutation or overexpression of the named gene
Resource: https://clue.io/

Up-regulated or higher (300):
AADAC, AAK1, ABHD8, ACAP2, ACTMAP, ADAMTS20, AFF2, AIM2, AMHR2, ANKRD12, APOBR, ARHGAP12, ARMH3, ARSA, ARSL, ATG10, ATG12, ATXN3, B9D2, BCAP29, BFSP1, BTN2A3P, C10orf88, C2orf42, C5AR2,
CA5BP1, CASP9, CBX7, CCR1, CDK2, CELSR3, CGRRF1, CLDN14, CLEC4E, CLIC2, CNTN2, COL19A1, COX4I1, CREBZF, CRYBA4, CRYGA, CUL7, CUL9, CXCR1, CXXC4, CYTIP, DGCR6L, DHRS9, DHX34, DHX58,
DLG3, DLK2, DNAJC6, DTNB, DYRK4, EDN2, EHHADH, EIF2AK2, ELAVL4, EPB41L5, ERBB3, ERC2-IT1, EXOSC5, FAABTP, FAM76A, FAN1, FARS2, FBXL8, FOXD3, FPGT, FSTL4, FUBP1, FUT9, FYCO1, GABARAPL1,
GABARAPL3, GABRA3, GAL3ST1, GIPR, GMPR, GNAI1, GNB1L, GNB5, GPR31, GSTM2, H2BC15, HECA, HERC6, HNF4G, HSD3B2, IFI35, IFI44, IFI44L, IFNA2, IL18BP, IL23A, INE1, INPP5K, INTS6, IRAK4,
IRF3, IRF7, KCNA6, KCND1, KCNG2, KDM4C, KDM6A, KHDC1L, KIT, KLK14, KLRD1, KRABD4, KRTAP5-9, L3MBTL1, LAP3, LGALS3BP, LHFPL6, LILRA1, LIMD2, LINC01565, LINC02249, LOXL2, LRP1B, LRPPRC, LRRC19,
LYRM9, MAD2L1BP, MAGEB3, MAML3, MAPK4, MED20, MED9, MFAP1, MIA2, MINK1, MIPEP, MKRN7P, MLN, MNX1, MOSPD1, MPP2, MRM1, MRPL57, MRPS10, MRPS11, MSH4, MSR1, MST1L, MTFR1, MTMR1,
MVB12B, MX2, MYL10, MYO15A, N4BP1, NDUFA7, NDUFAF7, NECAP1, NEMP1, NLRP1, NMI, NR5A1, NUP153, OAS3, OR3A2, P2RX2, PADI4, PCCA, PCDHGA9, PDCD6, PDE4DIP, PDGFA, PGM5, PHEX, PIGB,
PIK3R3, PIKFYVE, PKNOX2, PLAAT1, PLSCR1, PMPCB, POLRMT, POU6F1, POU6F2, PPIAL4A, PPIL2, PPM1A, PRDM4, PRIM2, PRKACB, PRKCQ, PRKD2, PSMA2, PSMB8, PTPN1, PTPRJ, PWP2, QPCTL, RAB27A, RALGPS1,
RARB, RBL2, RBM26, RFPL3, RGR, RIGI, RIOK2, RNASEL, RNF186, ROBO4, RPL27, RPS3A, RTN2, SACK1E, SAMD9, SARS1, SCN9A, SCO2, SDHAP1, SDK2, SEMA4A, SH3TC2, SHFL, SIGLEC8, SLC24A1,
SLC28A1, SLC34A1, SLC66A1, SLCO1A2, SMAD6, SMG9, SNRNP35, SNRPB2, SNX1, SOCS2, SP110, STAR, STX4, SUPT7L, TACR1, TAP1, TAPBPL, TAS2R14, TBK1, TBX1, TCP10L, TERT, TEX41, THAP3, TJAP1,
TLE6, TLR3, TMA16, TMEM53, TNFSF11, TNIP3, TNR, TOX4, TPT1, TRAPPC2, TRAPPC6A, TRIM5, TRMT13, TRPM6, TTLL1, TTLL5, TTPAL, UBAP2, UBE2B, UFL1, UNC45A, USP15, USP18, USP6, UST,
VPREB3, VPS39, WDR25, WIPI1, YARS1, ZBTB17, ZCCHC2, ZKSCAN5, ZMAT5, ZMYM1, ZNF208, ZNF227, ZNF274, ZNF34, ZNF419, ZNF426, ZNF440, ZNF446, ZNF518A, ZNF76, ZNF778, ZNF783, ZNF862, ZSWIM1, ZXDC

Down-regulated or lower (300):
DEPDC1, MFSD1, TIAM1, CDC73, RAPSN, TBC1D19, ENO1, SMARCA4, NF2, SLC7A6, EXTL1, APPBP2, GNB2, NOP14-AS1, EIF4G3, RAMP1, RAX, SRP72, ENTPD2, TLCD3A, EZR, NCAPH, CLTA, NDUFA9, MUS81,
DDX43, PSEN2, R3HDM4, NECTIN1, TLX2, DOK2, TUBA1A, DNAJC3, TSPAN2, TEX30, SIX5, SGCD, SMAD5, DPEP3, MBNL1, P3H3, GABRG3, LORICRIN, LAMA5, ATXN7L1, TYRP1, HSF2, PELO, NUBP2, SCGB1D2,
LMX1B, RHOF, FHIP2B, EXTL3, CD226, IFNA6, TRBV10-2, TNS1, TMEM248, PDLIM4, RPLP2, NOVA2, DIAPH1, TUB, GRK2, ELOVL1, PPP1R2, VDAC1, GVINP1, CENPB, LIMS2, PA2G4, WDR83OS, KAZN, EYA3,
COPS6, ACTA2, KRT3, PRKD1, RNPEPL1, NEFH, TYW2, MARCHF5, PCDH1, CNOT8, ESRRB, LOC440434, C1orf105, KPNA1, SMPD1, CCDC92, SPEF1, KDM1A, TXNL4A, DDAH1, NSD1, BORCS8, AMELY, CSK, ZNF205,
CNN1, MAPKAP1, PNPLA3, FOCAD, TPPP, UBE4B, USP3, CDK5R2, HP1BP3, CCSER2, CA5A, TNKS, SH3BGRL3, INSRR, SETBP1, DVL1, KIAA0485, REEP2, ACADVL, HAGH, PRPF8, TAX1BP3, ITGAL, VSX1, CBL,
WDR4, PERP, HSPB2, TRAK2, MYH13, PXDC1, HRAS, MAPK8IP2, GTF2A2, SIRT6, ZC3H11A, MINPP1, PPP4R3A, GNAS, PEX6, RAPGEFL1, APOC4, GRIN2C, PSMD1, HGH1, PACS2, RNF126P1, SAC3D1, OCLM, SPAST,
MFSD6, NMUR1, OR12D2, PLBD1, LOC79999, SH2D3C, PIWIL1, CRYGC, GDNF, CAPN5, EIF3F, OCM2, CALM2, ATF6B, STUB1, MATN1, SLC17A9, HLA-DPB1, GSG1, PRAF2, PCBP3, NIN, TTK, CCN2, PPP2R5D,
PLEKHM1, PRRC1, DUX4L8, EWSR1, LOC646934, MPZ, ASCC3, KLF2, PIGQ, ZNF506, STMN3, TIMM10B, KIAA0040, URGCP, PSMC4, RAN, POLR3F, WDR33, EIF4EBP2, FAM66D, ACRV1, BRD1, TPM1, ONECUT2, CHD7,
HLA-DRB6, M6PR, SMARCC1, LINC00472, RPS4X, POMT2, SLC49A3, PRDX6, GAL, CCT5, MED21, PAWR, ULBP1, SULT4A1, APC2, CNGB3, DPY19L1, RAMP2, BMP1, ITGA6, TPM2, GSPT1, TFDP1, GAGE1, SEPTIN11,
SLC52A1, PTGES2, ITCH, ENG, TNS2, DCAF13, TUBB4B, HSD17B8, SLC12A7, KRT37, DNASE2B, CAPNS1, NENF, TFEB, DCLRE1B, WTAP, GDAP1L1, FUT5, CYP1A2, ZKSCAN7, JAG2, SLC26A1, SBSPON, GNL3LP1, PES1,
HNRNPUL1, DBN1, ATP13A3, ACTG2, ARRB1, ANXA2P3, SUZ12P1, LARP1, PSMC3IP, EPPIN, HMGN3, MAP4, ANXA2, EPHA2, NXN, CARM1, PAK2, NFE2L1, TMEM183A, ANKMY1, METTL13, DOK1, COTL1, RAB3IL1, TUBB3,
MAP1A, LOC100507630, ODF1, MAST2, POGLUT2, ROM1, STK17B, NDRG3, NOTCH2, TREH, PCYT1B, HYDIN, ANKRD40, MOSPD3, AGAP2, CAV3, NABP1, TUBA1B, PIK3CG, ANTXR1, DENND5B, ZYX, MTSS2, PRPH, TMSB15A
